Organism: Homo sapiens
Source: Enrichr library Table Mining of CRISPR Studies
Set type: hits from tables of published CRISPR screens

Genes (14):
USP9X WDR37 RNF185 XPO1 EIF3D CCT5 DDX27 COPG1 UBA52 PSMC6 MCM3 PSMD2 LIMA1 IPO5

Gene list: Pa proteins chicken interacting host, PMC5963055 (Table1)
Study: PMC5963055
